Tafamidis
Homo sapiens, Harmonizome dataset DeepCoverMOA Drug Mechanisms of Action

Link: https://pubchem.ncbi.nlm.nih.gov/compound/11001318
Set type: drug perturbation
Association: gene-small molecule associations by differential expression of gene following small molecule perturbation
Measurement: protein expression by mass spectrometry

High expression (100):
SBSN, AZGP1, PIP, ECM1, SYNE1, PIGQ, B4GAT1, TCIRG1, SLC45A1, ARL13B, SH3RF2, PIP4P2, TTLL4, TAF10, RTL8C, ERICH5, MAST3, CST6, ABHD18, LIMCH1, BORCS7, CCDC85B, DYNLT2B, CCDC71, ACTMAP,
BTBD9, FEM1C, TIPE1, OAF, MGA, STARD10, GLI4, GLRX, ADGRF1, TAF9B, ZNF668, GBA2, MYT1, MON1A, PLEKHB1, ZC3H12C, ZMAT5, FIG4, FN3K, ELFN1, RAB17, MTMR9, RXRG, MNT, SLC25A30,
ZNF236, GM2A, N4BP3, F3, GDE1, TULP3, AMPD1, SUCO, ALMS1, KMT5B, TSPAN4, IFT57, TRIM13, B4GALT3, STYX, PPP1R35, MZT2B, ZBTB45, CARD19, S100A2, HEXIM2, PKHD1L1, GARRE1, DCPH1, LYSMD1,
PRMT9, HSPBAP1, RPGR, RPP25, ZNF286B, ZNF724, GALNT4, TDG, ZNF200, LARGE2, JUN, FBXO44, CIC, GAS2L3, SIRT2, SELENBP1, ASTE1, ENTPD4, CLCN2, CRY2, CDC25B, CELSR1, BBS10, CFAP410, ATG2B

Low expression (100):
ZNF616, WDR20, PLSCR3, CNTNAP3, PMS1, BAG4, SH3D19, MYH6, CNKSR1, MYCBP, RPGRIP1L, ARHGEF39, ADSS1, IFT140, ZSCAN29, POLR2K, RIC1, MYZAP, TMEM222, ATP2C2, APBA3, ZNF639, TBC1D31, ZNF239, DHRS3,
CYP4F22, APOE, LTBP3, CASZ1, GPATCH11, MLXIPL, TRIM2, SIGIRR, SERINC1, PECR, GLCCI1, MUS81, FN1, PSRC1, FGB, TRAF3, MFAP3L, COA6, BSPRY, REX1BD, PRUNE2, TCP11L1, FURIN, KDM4C, SFR1,
FAT3, BEND7, CLASP1, SKIL, SEPTIN5, TYSND1, PLEC, IGFBP5, YJU2B, ASB3, R3HCC1L, PRR36, PSMG2, OASL, SRR, TP53, DGKQ, PPP2R5C, SLC25A39, NEIL1, ZNF526, HNRNPU, MSH5, VWDE, MSL2,
AP1S2, FBXO42, CHSY3, PPP1R3D, ANKRD46, RASSF7, CLCN5, UQCC6, NOLC1, ATG2A, ETV6, ACTBL2, ZNF184, ATG4D, ARHGEF35, DEAF1, SEC61A1, SERAC1, KDM4D, ZFYVE19, FKBP7, BTBD3, AEN, RIGI, H2AC18
